Ritonavir_SW 900
Homo sapiens, Harmonizome dataset Tahoe Therapeutics Tahoe 100M Perturbation Atlas

Ritonavir perturbation in SW 900 cell line (Tahoe Therapeutics)

Set type: drug perturbation
Association: gene-drug perturbation associations by differential expression of gene following drug perturbation
Measurement: gene expression by RNA-seq

Increased expression (100):
CXCL8, NRG1, HSPA5, SLC5A3, STC2, HSP90AA1, LIMCH1, PHLDA1, PLIN2, HMGA2, HILPDA, PTMA, MRPS6, INTS6, FTH1, AHNAK, IGFBP3, H1-0, BZW1, ENO1, SCD, SLC35F3, PDIA4, PLCB1, KCNQ5,
ZFP36L1, HSPH1, MYOF, ATF3, CADM1, JUN, INHBA, TPT1, ERO1A, STC1, GRB10, SOX4, FLNB, MTSS1, DENND1A, GFPT1, DNAH5, ATP1B1, SLC38A2, AKAP12, RPL35A, SFRP1, BHLHE40, SRGAP1, CLIC4,
GPC5, FAM193B, SERPINE2, RPS8, MAML3, MARCKS, FAM107B, IMMP2L, EFCAB13, FBN1, ZHX2, SERPINE1, GPRC5A, KCNMA1, TKT, PPP1R15A, FRMD6, COL6A3, KPNB1, ELOVL5, PRSS23, FLRT2, WARS1, BTG1, EIF4G3,
IER3, FAM162A, HMGB1, CCND1, SEMA5A, TCF12, SLC7A1, PRKG1, SAMD4A, AEBP2, NR4A2, ABLIM1, CDK6, GJA1, LTBP1, SOD2, SLIT2, DIAPH2, ROBO2, IGFBP5, IFRD1, SNAPC1, ABCE1, SEMA4A, LHFPL2

Decreased expression (100):
- GAPDH (glyceraldehyde-3-phosphate dehydrogenase)
- NAMPT (nicotinamide phosphoribosyltransferase)
- ITGA2 (integrin subunit alpha 2)
- PRRC2C (proline rich coiled-coil 2C)
- GBE1 (1,4-alpha-glucan branching enzyme 1)
- MT2A (metallothionein 2A)
- FNDC3B (fibronectin type III domain containing 3B)
- OSMR (oncostatin M receptor)
- EXT1 (exostosin glycosyltransferase 1)
- CENPF (centromere protein F)
- HIF1A (hypoxia inducible factor 1 subunit alpha)
- NDRG1 (N-myc downstream regulated 1)
- NPM1 (nucleophosmin 1)
- FNBP1 (formin binding protein 1)
- CD44 (CD44 molecule (IN blood group))
- PTGS2 (prostaglandin-endoperoxide synthase 2)
- P4HA1 (prolyl 4-hydroxylase subunit alpha 1)
- JMJD1C (jumonji domain containing 1C)
- SMAD3 (SMAD family member 3)
- SMOX (spermine oxidase)
- AHR (aryl hydrocarbon receptor)
- SFTPA2 (surfactant protein A2)
- KMT2E (lysine methyltransferase 2E (inactive))
- OGA (O-GlcNAcase)
- SMYD3 (SET and MYND domain containing 3)
- ETNK1 (ethanolamine kinase 1)
- ABCA1 (ATP binding cassette subfamily A member 1)
- ITGA1 (integrin subunit alpha 1)
- TXNIP (thioredoxin interacting protein)
- TMEM165 (transmembrane protein 165)
- ASPM (assembly factor for spindle microtubules)
- GOLGA4 (golgin A4)
- B4GALT5 (beta-1,4-galactosyltransferase 5)
- RBM39 (RNA binding motif protein 39)
- RBPJ (recombination signal binding protein for immunoglobulin kappa J region)
- VCL (vinculin)
- ETV6 (ETS variant transcription factor 6)
- MYH9 (myosin heavy chain 9)
- SPTBN1 (spectrin beta, non-erythrocytic 1)
- NEK7 (NIMA related kinase 7)
- CLTC (clathrin heavy chain)
- CTNND1 (catenin delta 1)
- CTNNB1 (catenin beta 1)
- NRP1 (neuropilin 1)
- MKI67 (marker of proliferation Ki-67)
- AKAP9 (A-kinase anchoring protein 9)
- ELL2 (elongation factor for RNA polymerase II 2)
- MAP4K4 (mitogen-activated protein kinase kinase kinase kinase 4)
- RB1CC1 (RB1 inducible coiled-coil 1)
- TPR (translocated promoter region, nuclear basket protein)
- HS2ST1 (heparan sulfate 2-O-sulfotransferase 1)
- NIPBL (NIPBL cohesin loading factor)
- TGFBR2 (transforming growth factor beta receptor 2)
- P4HB (prolyl 4-hydroxylase subunit beta)
- FRY (FRY microtubule binding protein)
- GPCPD1 (glycerophosphocholine phosphodiesterase 1)
- ANKRD28 (ankyrin repeat domain 28)
- RPS2 (ribosomal protein S2)
- CAB39 (calcium binding protein 39)
- IL6ST (interleukin 6 cytokine family signal transducer)
- TAS2R14 (taste 2 receptor member 14)
- EREG (epiregulin)
- MCTP2 (multiple C2 and transmembrane domain containing 2)
- SVIL (supervillin)
- VIM (vimentin)
- AP3B1 (adaptor related protein complex 3 subunit beta 1)
- UBR5 (ubiquitin protein ligase E3 component n-recognin 5)
- BOD1L1 (biorientation of chromosomes in cell division 1 like 1)
- CDCP1 (CUB domain containing protein 1)
- GLIS3 (GLIS family zinc finger 3)
- LOXL2 (lysyl oxidase like 2)
- ADAR (adenosine deaminase RNA specific)
- MAP3K5 (mitogen-activated protein kinase kinase kinase 5)
- HNRNPH1 (heterogeneous nuclear ribonucleoprotein H1)
- ACBD3 (acyl-CoA binding domain containing 3)
- RPS12 (ribosomal protein S12)
- DUSP5 (dual specificity phosphatase 5)
- NPC1 (NPC intracellular cholesterol transporter 1)
- CPEB4 (cytoplasmic polyadenylation element binding protein 4)
- HUWE1 (HECT, UBA and WWE domain containing E3 ubiquitin protein ligase 1)
- GOLT1B (golgi transport 1B)
- ZMYND8 (zinc finger MYND-type containing 8)
- TXNRD1 (thioredoxin reductase 1)
- PABPC1 (poly(A) binding protein cytoplasmic 1)
- SPAG9 (sperm associated antigen 9)
- LUC7L3 (LUC7 like 3 pre-mRNA splicing factor)
- PPFIBP1 (PPFIB scaffold protein 1)
- MBD5 (methyl-CpG binding domain protein 5)
- GPC6 (glypican 6)
- TENT2 (terminal nucleotidyltransferase 2)
- RTN4 (reticulon 4)
- UBXN4 (UBX domain protein 4)
- RAB2A (RAB2A, member RAS oncogene family)
- DOCK5 (dedicator of cytokinesis 5)
- VEGFA (vascular endothelial growth factor A)
- PKM (pyruvate kinase M1/2)
- MAP1B (microtubule associated protein 1B)
- ATP2B4 (ATPase plasma membrane Ca2+ transporting 4)
- RUNX1 (RUNX family transcription factor 1)
- BRAF (B-Raf proto-oncogene, serine/threonine kinase)
